Organism: Mus musculus
Source: Enrichr library RNAseq Automatic GEO Signatures Mouse
Set type: genes differentially expressed between conditions of a GEO RNA-seq study

Up-regulated or higher (250):
Ddx27, Nme1, Fastkd5, GM21293, Pou4f2, Chac1, AU015836, Mtcl3, Hax1, Slc1a3, Rpl35, Ppm1j, Naa12, Nphs1, Pdap1, Epop, Ubap1l, Ssbp1, Acan, Exosc5, Gart, Cntfr, Fgf17, Polr1b, Bcl6b,
Slc7a7, Rpl7l1, Gm4971, Ntn1, Anpep, Aldoa, Pou3f1, Nol9, Pla2g1b, Ybx3, Ydjc, Ripply1, Wdr55, Pum3, Supt4a, Kcnk5, Icosl, Chrna9, Dll1, Spink1, Hrk, Rhox5, Mrto4, Rarg, Ccne1,
Tmem72, 2210409E12Rik, Gpn1, Sars1, Rangrf, Tgm3, Ftsj3, Akr1b1, Alyreffm15, Atic, Glipr2, Sall4, Anxa6, Fth1, Nr5a2, Isy1, Vrtn, Phf5a, Tex19.1, Cdkn1c, Lama1, 2610318N02Rik, Pdcd11, Sod1, Gpatch4,
Gemin5, Wdr46, Eif5a, Fubp3, Dctpp1, Mkrn1, Lratd2, Wars1, Surf6, Tcf15, Pim2, Fkbp6, Gnl3, Bex1, Zmat4, Foxi3, Lef1, Hmox1, Cars1, Znhit3, Peg10, Upp1, Myc, Ddx21, Slc7a3,
Nolc1, Lmo4, Nefl, Eif4ebp1, Grb10, 9330159F19Rik, Spn, Rpl9, Grwd1, Slc6a1, Nptx2, Foxp1, Ddx39a, Slc38a4, Grhl2, Gm8038, Senp3, Mthfd2, Mrpl18, Zfp740, Bmp4, Nop16, Twf2, GM11237, Scd1,
Mrpl20, Kirrel2, Nip7, Nop10, Pkm, Gbx2, Mylpf, Timm8a1, Pcyt1b, Mettl13, Gpr4, Cgnl1, Odc1, Wdr74, Wdr12, Ccno, Sall3, Lyar, Col6a5, Prune2, Setd1b, Pwp2, Dnmt3l, Ccdc124, Ccnb1,
Bzw2, Fkbp5, Eif1ad7, Tars1, Pfdn6, Trim28, Pa2g4, Gap43, Phc1, Akr1b8, Cdca7, Tomm5, Exoc3l, Spry4, Nefm, Fblim1, Gldc, Nsun2, Hrnr, Enc1, Srrt, Nat10, Ina, Zfp423, Rpl27,
Znrd2, Tuba4a, Lars2, Phlda2, Alyreffm13, Bud31, Trib3, Plcb4, Cnbp, Yars1, Phb1, Nhp2, Etv4, Zfp428, Fgf15, Psat1, Nuggc, Fau, Ykt6, Calca, Plk3, Nasp, Axin2, Srm, Exosc2,
Eras, Aire, Tomm6, Myo1f, Ube2s, Gm4782, Foxd3, Jarid2, Rrp9, Tro, Polr2l, Mrpl11, Ybx1, Dnmt3b, Lin28a, Nkain1, GM20390, Glul, Rcsd1, Nle1, Npm3, Eif4ebp2, Rab5if, Polr1a, Alyreffm14,
Atf4, Vwa1, Selenow, Noc2l, Nme2, Heatr1, Pdzd4, Nars1, Spry2, Alyreffm17, Psph, E2f4, Pabpc4, Snrpn, Prdx6, Coil, Alyreffm16, Tnfrsf22, Kdm2b, Ptch2, Gpx3, Stra8, Nr0b1, Eef1d, Hmces

Down-regulated or lower (250):
3110053B16Rik, 9530068E07Rik, Abca3, Acox1, Acsl5, Adam19, Adam9, Add3, Ago1, AI464131, Akt3, Aldh1b1, Alpl, Ampd3, Ankrd52, Aqp3, Asap2, Aspa, Atl3, Atrn, Bhlhe40, C1qtnf9, Ca13, Calcoco2, Camk2n1,
Casp2, Casp7, Ccdc141, Cd109, Cd24a, Cd47, Cdk19, Cdkn1a, Cfh, Clic1, Clip1, Cln6, Cpe, Cpt1a, Ctdspl, Ctnnal1, Cuedc1, Cyba, Cyp1b1, Dazap2, Dcaf12l1, Ddc, Ddhd1, Dsp, Dync1li2,
Elavl2, Emp1, Endod1, Eogt, Epb41l3, Epdr1, Ephx1, Ephx2, Erap1, Erbin, Erlin1, Fat2, Fmn1, Fstl1, Fxyd6, Fzd6, Galnt7, Gbp2, Glis3, Gpc3, Grin1, Gsdmd, Habp4, Heg1, Hgsnat,
Hhip, Hipk3, Hivep2, Hmgn5, Cpd, Hook3, Hp1bp3, Hspb8, Ifitm1, Ifitm3, Igdcc4, Igf2bp3, Il6st, Irak2, Irf1, Irf2, Itgav, Itgb3, Jak3, Jund, Kank2, Kif1b, Kif21a, Kirrel1, Kmt2e,
Krt17, Lamb2, Lamc2, Lamp2, Lats2, Lefty1, Lefty2, Lima1, Loxl4, Lpgat1, Lrp11, Lrrc31, Ly75, Macroh2a1, Marchf8, Med12l, Megf11, Mfap3l, Mgat5, Mmp23, Mok, Mov10, Pfn2, Msl1, Msln,
Mtus1, Myb, Myo6, Myof, Ncam1, Ncf2, Nfic, Ninl, Nipsnap2, Nol4l, Nsd2, Oasl1, Oasl2, Olig2, Ooep, Os9, Oxct1, P2rx4, Pabir2, Paqr8, Parp10, Parp12, Parp14, Parp9, Parva,
Patj, Pbx3, Pecam1, Peg3, Pgbd5, Phf2, Phlpp2, Pink1, Pirt, Pitx2, Pja2, Plagl1, Plin2, Pls3, Prdm1, Prdm16, Mbp, Prickle2, Prkaa2, Pkd1, Prom1, Prss35, Prtg, Psme1, Psme2,
Pter, Ptgfrn, Ptpn14, Ptpn9, Pvr, Qpct, Rab11fip1, Rab11fip5, Rab27a, Ralgds, Rbl2, Rcan3, Rcor3, Rfx5, Rhob, Rhox9, Rnf213, Rrm2b, Saa3, Scarb2, Scpep1, Scube3, Sdc4, Serinc5, Serping1,
Setbp1, Sfrp1, Sh3pxd2a, Sirpa, Skida1, Slc12a6, Slco5a1, Smarcc2, Sohlh2, Sorl1, Spaca6, Spats2l, St6gal1, Susd2, Syap1, Syde1, Syne2, Tapbp, Tbc1d8, Tbc1d8b, Tcf7l2, Tead4, Tef, Tfap2c, Tgfbr2,
Tmem123, Tmem63a, Tnfaip1, Tnfrsf21, Tom1l2, Trim12c, Trim47, Trim56, Trpv4, Ttll6, Tubb2a, Txnip, Urgcp, Usp25, Usp46, Utrn, Vim, Wfdc2, Wls, Zbp1, Zbtb38, Zbtb4, Zbtb7a, Zfp367, Zfp704

Set: Mir-294 Mbd2 Sirna Dgcr8 GSE64428 2
Study: GSE64428
